# asthma DOID-2841 human GSE43696 sample 830

Organism: Homo sapiens
Source: Enrichr library Disease Perturbations from GEO
Set type: genes differentially expressed in disease samples or models against controls
Resource: http://www.ncbi.nlm.nih.gov/geo/

Up-regulated or higher (267):
ABCA8, ABLIM3, ABO, ACSM1, ACTG2, ACTL7B, ADAMDEC1, ADH4, ADM, ADORA3, ADRB2, AHNAK2, AKR1B10, ALKAL1, ANXA8L1, APOBEC3A, ARMC12, ASGR1, ASRGL1, AZGP1, B3GNT6, BMP2, BMP7, BNC1, BPIFB2,
C11orf96, C14orf39, C16orf54, C5orf52, CA12, CABYR, CALCRL, CAV1, CCDC144BP, CCDC144NL, CCK, CCL26, CCL3, CCN5, CCRL2, CD109, CD200R1, CDH15, CDH16, CDO1, CEACAM5, CEMIP, CES1P1, CGB1, CGREF1,
CHIAP2, CIMIP2B, CLC, CLCA1, CLDN6, CLEC4E, COL8A1, COPZ2, COX7A1, CPA3, CPNE5, CPZ, CREB5, CRLF1, CSRP3, CST1, CST2, CT83, CTSG, CXCL11, CXCL14, CXCR2, CXCR2P1, CYP3A4, CYP3A7,
DDX43, DEFA3, DEFA4, DEFB118, DEFB123, DEPDC7, DES, DIAPH2-AS1, DKK1, DNAJB3P, DOCK8-AS1, DPP10-AS1, DUSP13B, ECSCR, EDIL3, EDN2, EHD3, ENTREP2, FAM110C, FAR2, FBP2, FDCSP, FETUB, FGFBP1, FKBP5,
FLJ31713, FPR2, FRMD1, FUT3, FZD10, GAD1, GBP3, GJA4, GJB5, GLT1D1, GLYCAM1, GNMT, GRK5, GSTM3, GSTT2, GTSE1, HGC6.3, HLA-DQA1, HLA-DRB6, HOXB9, HOXD11, HPGD, HPGDS, HRG, HSD11B2,
HTR3C, IL1R2, IL20RB, IL33R, IRAG1-AS1, IRX1, KBTBD11, KCND2, KCNN4, KIF25, KIT, KRT1, KRT24, KRT27, KRT40, KRT6A, KRT6C, LGALS4, LGALS7, LGALS7B, LILRB5, LINC00309, LINC00968, LINC01013, LINC01120,
LINC01127, LINC01587, LOC100128164, LOC100240735, LOC100505909, LOC100506737, LOC101928837, LOC284072, LY6D, LYLDT1, MARCHF4, MCAM, MIA, MMP13, MPZ, MRPL9, MS4A2, MUC2, MUCL1, MYH11, MYOM2, NCF1, NDP, NEUROG1, NFE2,
NID2, NKAIN2, NKX3-1, NMU, NOS2, NOSTRIN, NPBWR1, OCA2, OR10J3, OTOP3, OTP, PAK5, PAMR1, PARM1, PCDHB15, PCDHB16, PHACTR3, PHLDA2, PIP5K1P1, PLAT, PNMT, POSTN, PPBP, PPP1R1C, PPY2P,
PROK2, PRR4, PSCA, PTPRH, PXDN, QRICH2, RAB7B, RAP1GAP2, REEP4, RHEX, RNASE2, RTL9, S100A12, S100A8, S100A9, S100B, S1PR5, SCEL, SCGB1D2, SCTR, SDCBP2, SEMA3G, SERPINA11, SERPINC1, SFTPC,
SGK1, SHANK1, SIGLEC12, SLC12A8, SLC1A2, SLC2A6, SLCO1B3, SMIM24, SMPX, SNTG2, SNX31, SORCS3-AS1, SPARCL1, SPC25, SPRR1B, SYT8, TCN1, TDRD6, TEX55, TFCP2L1, TFF1, TMCO2, TMEM200A, TMEM204, TNFAIP6,
TNNT1, TPO, TPRXL, TPSAB1, TPSD1, TRIM7, TTLL12, TTTY12, TYMSOS, UGT1A8, UPK1B, USP32P1, WNT16, ZFHX4, ZFP57, ZNF205, ZNF536

Down-regulated or lower (333):
AARD, ABCC11, ABCG2, ABI3BP, ACACA, ACHE, ACVR1C, ADAMTS15, ADARB2-AS1, ADGRL3, AGBL1, ALOXE3, ALPL, AMY1C, ANKRD30BP3, ANO3, ANO4, AOC3, APOC1, APOE, ARSL, ASCL1, ASPG, ATOH8, ATP13A4,
ATP4B, ATP8A2, B3GALT5-AS1, B3GAT1, BEAN1, BEX1, BHLHE22, BPIFA1, C17orf78, C3, C3orf85, C6, CA10, CA3, CA8, CACNA1H, CADM2, CAMK2N1, CATSPERT, CCDC169, CCL15, CCN1, CD1A, CD55, CDH13,
CDH18, CFHR4, CHGB, CHL1-AS1, CHN1, CILP, CLCA2, CLSTN2, CNGA3, CNTD1, CNTN3, CNTN4, COL11A1, COL19A1, CORO2B, CPB1, CRABP2, CRB1, CRYBA1, CSH1, CTAG1A, CXCL6, CYGB, CYP1B1-AS1, CYP2A13,
CYP2F1, DACH1, DCLK2, DDC, DLGAP2, DNAJC5B, DNASE1L3, DOK6, DPP4, DPPA5, DPYSL4, DPYSL5, DSCAM-AS1, DSPP, DUSP2, EBF2, EGFEM1P, EGR1, ELAVL4, ENPP2, EPB41L2, FABP4, FAM151A, FAM238B, FBLL1,
FBN1, FCER1A, FCRL4, FEZF2, FGF20, FGF9, FHOD3, FLJ38379, FMN2, FOS, FOXR1, FPR3, FXYD6, GABRA1, GABRG1, GAL3ST1, GEM, GFI1, GHRL, GLYATL1, GNLY, GPR156, GPR171, GPRIN3, GRB14,
GREM1, GRP, GSTT1, HAPLN1, HBG1, HCRT, HEG1, HNF1A-AS1, HOXB2, HOXB5, HPCAL4, HPN, HS6ST3, HSD17B13, HSD17B2, HTR2A, IDO2, IGHG4, IL21R, INSYN2A, INTS15, ITIH2, ITK, ITLN1, KAAG1,
KALRN, KCNA1, KCNA4, KCNC1, KCNE4, KCNJ16, KCNN3, KCNV1, KEL, KIF5C, KIR2DL5A, KIR2DS2, KRTAP3-2, L1TD1, LAG3, LGALS2, LGI4, LINC00261, LINC00944, LINC01111, LINC01506, LINC02900, LMO3, LOC100129397, LOC100129781,
LOC100130256, LOC100131150, LOC100132287, LOC100506699, LOC401433, LOC440040, LOC51145, LOC643355, LRP2, LRRC4C, LRRC63, LRRC9, LTF, LY6G5C, LYPD2, MANBA, MARCO, MCOLN2, MDGA1, MEF2C, METTL27, MIAT, MKRN3, MOGAT2, MTUS2,
MUC5B, NALF1, NAP1L3, NAT8B, NAV3, NEB, NELL1, NEU4, NEXN-AS1, NLRP10, NODAL, NOL4, NPNT, NPR3, NPTX1, NPY2R, NR4A3, NRCAM, OCR1, ODF1, OLR1, OPN1SW, OR51E1, OXTR, P2RY8,
P4HA3, PART1, PAX8-AS1, PCDH17, PCSK1, PDLIM3, PEG10, PEG3, PEG3-AS1, PGLYRP4, PLAC4, PP12708, PPAN-P2RY11, PPP1R1A, PRKAR2B, PRLHR, PRSS50, PRSS58, PRUNE2, PWAR5, PYGO1, RBMY2FP, RBP4, RELN, RGS1,
RNF182, RPL13AP17, RPRML, RYR3, SCG2, SCG5, SCGB1A1, SCGB3A1, SCGN, SCN3A, SEMA3E, SERPINB7, SFTA1P, SGCE, SHISA2, SIAH3, SLAMF7, SLAMF9, SLC16A12, SLC26A3, SLC26A4, SLC26A9, SLC39A10, SLC44A5, SLC5A7,
SLITRK5, SMCP, SOX1-OT, SPATA3, SPHKAP, SPMAP2, SPOCK3, SSUH2, ST8SIA6-AS1, STARD13-AS, STEAP4, STMN2, SUCNR1, SUSD2, SV2B, SYCE1, SYT1, SYT13, SYT4, TAFA4, TAFA5, TCF23, TEX47, TEX56P, TGM7,
THSD7A, TLL1, TMEM14EP, TMEM176B, TMEM178A, TMEM31, TMEM45A, TMEM74B, TNFRSF17, TOX, TPH1, TRAT1, TRIM17, TRIM63, TRPM8, TTR, TTTY3, TUBB2B, UBASH3A, UCHL1, VIP, VN1R1, VWDE, VXN, WIF1,
WNK4, WSCD2, XCL1, XIST, ZC3H11D, ZNF295-AS1, ZNF831, ZNF835

Study: GSE43696
